Gene set: Imiquimod (maleate)_HT-29
Species: Homo sapiens
Database: Harmonizome dataset Tahoe Therapeutics Tahoe 100M Perturbation Atlas
Description: Imiquimod (maleate) perturbation in HT-29 cell line (Tahoe Therapeutics)
Set type: drug perturbation
Association: gene-drug perturbation associations by differential expression of gene following drug perturbation
Measurement: gene expression by RNA-seq

Increased expression (100):
KRT8, GMDS, SLC12A2, ANXA2, HSPA5, FNDC3B, PGK1, SNTB1, KRT18, DIAPH2, CCSER1, PTK2, ATP1B1, MGAT5, ACACA, ZNF292, SLC45A4, ACTN4, AHNAK, FAM13A, PAN3, BIRC6, SCD, CYP3A5, ENO1,
FTH1, RPL4, ZFAND3, NECTIN2, PDE4D, DGKH, MAML3, USP54, CCNY, TJP2, PCCA, ZMYND8, PDIA4, DLG1, RAB1A, TMEM123, LRRFIP1, USP3, TAS2R14, CHKA, KRT19, BAIAP2L1, TM4SF4, PPP3R1, WAC,
GNPDA1, MMP7, ST3GAL1, LDHA, TM4SF1, KRT20, P4HA1, MSI2, RNF145, AKAP13, ABLIM1, LPP, HELZ, LAMA4, GBE1, PSME4, GNGT1, FNIP1, PDE10A, CRABP2, CA12, UBR5, FRY, H1-0, SULF2,
WASF2, KDM6A, PARD3, ASPH, MYO18A, RAD23B, HMGA2, MSMO1, NR6A1, ABCG1, SDC4, B4GALT5, PIAS1, TCF12, TMEM65, BBX, INPP4B, TRPS1, HSP90AB1, WDR45B, LRP8, RLF, APP, FAM162A, SQSTM1

Decreased expression (100):
RPS6 TNFRSF21 TXNRD1 RPS2 EXT1 ADARB1 HSP90B1 RPS12 RPL23 AKAP9 POTEF RPS19 PDZD8 RPS8 RPLP2 PRKN ASAP1 ATAD2 VCL DSCAM PABPC1 FHL2 TJP1 N4BP2L2 RPL7
RPS3 EXPH5 ITPKC NSMCE2 RND3 TRAPPC9 ARHGEF12 TRIB1 GCLC IMMP2L HYOU1 NFKBIZ BPTF ZC3HAV1 HIVEP2 B2M RPL9 RPS13 RPL26 WNK1 EGR1 RPL28 NDRG1 PHF20L1 RPLP1
RPL11 EIF4G2 TUFT1 RBM39 GPRC5A RPL35A RPL21 EEF2 ZSWIM6 RPS17 HERC1 RPL5 MBNL1 NCEH1 C6orf62 ACTG1 RPS25 ZC3H13 PCBP2 RPS24 PDIA3 BCL2L1 RPL37 RPL36A RPL18
HUWE1 NUP98 ZNFX1 JMJD1C FAAH2 UBR3 RPL37A ZFP36 UBE2B PDLIM5 POLR2A FZR1 ANKRD12 EIF3H AGRN CANX EIF2S2 RTN3 GOLGB1 TEAD1 MAGT1 RPL38 APLP2 SAMD4B ATF6
